A549 BARICITINIB 1ΜM 24H
Homo sapiens, Enrichr library Sciplex Drug Perturbation Signatures 2025

Set type: genes differentially expressed after treatment with a drug or compound
Resource: https://jaspar.elixir.no/

Up-regulated or higher (500):
ABCC1 ABCC2 ACBD5 ACD ACSL3 ACTG1 ADIPOR2 AGR2 AHSA1 AKR1B10 AKR1C1 AKR1C2 AKR1C3 ALCAM ALDH18A1 ALDH1A1 ANAPC1 ANAPC10 ANKRD17 ANKS3 ANLN ANO6 ANP32A ANP32B ANXA2
AOPEP ARB2A ARHGAP35 ARHGDIA ARPC4-TTLL3 ARRB1 ASF1B ASPM ASTN2 ATG5 ATP6AP1 ATP6V0A1 ATP9A ATRX B2M BAZ1A BAZ1B BCAP29 BDP1 BID BLTP2 BLVRB BMP2K BMP6 BORCS5
BRAF BRCA1 BRIP1 BTAF1 BTBD3 BTBD7 CACNA2D1 CALD1 CALM2 CASK CAVIN1 CCT6A CD320 CD81 CDK5RAP2 CDR2L CDYL CEBPZ CENPP CEP128 CEP170 CEP192 CEP350 CFAP44 CHCHD2
CHD6 CHID1 CHLSN CIP2A CKAP4 CLASP2 CLDN2 CLTC CLU CMTM8 CNOT2 CNST COA1 COG4 COL4A4 COPB1 COPS3 COPZ1 COX5B COX6A1 COX8A CPLX2 CTNNA1 CUL2 CUL3
CXXC4 CYFIP1 DCTN4 DENND1A DENND4A DGKD DHCR7 DHX57 DHX9 DIDO1 DLGAP3 DNAJA1 DNAJB12 DNAJC22 DSPP DSTN DYNC1LI1 EAPP ECHS1 ECPAS EDN1 EEPD1 EGLN1 EHMT1 EIF3E
EIF3H EIF4B EIF5B ELOVL6 EMC10 EMP2 ENO1 ENSA EPHX1 EPRS1 ERC1 EXOC4 EZR FADS2 FAF2 FAM117B FAM13A FANCI FAT1 FBXL2 FBXO11 FBXO16 FBXO17 FBXO46 FERMT1
FGFR4 FILIP1 FLNA FOXK2 FRK FTH1 FTL GAB2 GALNT2 GAPDH GAREM1 GCLC GCLM GFOD1 GGT1 GINS1 GLG1 GLI2 GLRX3 GNPTAB GPAA1 GPBP1 GPC6 GPS2 GSE1
GSTP1 GTF2I GTF3C1 HACD2 HACD3 HDLBP HELLS HELZ HERC2 HIBADH HIVEP1 HLCS HM13 HMGA1 HMGCS1 HMGXB4 HNRNPA2B1 HNRNPDL HNRNPU HNRNPUL1 HSD17B12 HSP90AA1 HSP90AB1 HSP90B1 HSPD1
HSPH1 HUWE1 IARS1 IARS2 IBTK ID3 IFRD2 IGF2BP1 IGSF11 IKBIP INTS2 ITGB5 ITSN1 JADE1 KCNQ5 KDELR1 KDM1A KDM3B KIDINS220 KIF13B KIF1B KMT2C KPNA4 KRT8 LAMP2
LARP1 LARS1 LDLR LDLRAD3 LIMCH1 LIN9 LLGL2 LMAN2 LMBR1 LMBRD1 LNPEP LRIF1 LRP10 LRP8 LRPAP1 LRRFIP1 LRRFIP2 MACF1 MAP1B MAP3K21 MAP3K5 MAP4 MAP7 MASTL MATN2
MCM4 MECP2 MEGF9 MELK METAP2 MGAT5 MGME1 MGST1 MGST2 MKI67 MMS22L MOSMO MPRIP MRPS18A MSH2 MUC5AC MUSK MYL6 MYO10 MYO6 MZT2B NAA35 NAE1 NAT8 NCOA2
NDRG3 NEB NIN NIPSNAP1 NOLC1 NQO1 NR3C1 NRCAM NSD2 NT5C3A NUP107 NUP153 OS9 OTUD5 PAICS PALLD PANK2 PARD3 PBRM1 PCDH9 PCDHB16 PCMT1 PCMTD1 PDE3A PDE7A
PDGFD PDIA6 PDS5A PDSS2 PFKFB3 PFN1 PGK1 PGRMC2 PHF14 PHGDH PIK3C2A PITPNB PLEKHH2 PNPT1 POLA2 POTEF PPFIBP1 PPHLN1 PPIB PPIG PPM1G PPP1R9A PPP2R5E PPP3CA PPP4R3B
PPRC1 PRDX3 PRKAR2A PRKCI PRKDC PRMT1 PROC PROCR PRPF40A PRR11 PSMA7 PSMD14 PTCD3 PTDSS2 PTGS2 PTPRA PUM1 RAB10 RACK1 RARB RBBP6 RBBP8 RBL1 RBM15 RBM47
RC3H1 RERE RIPK2 RNASEH1 ROBO1 RPL13A RPL15 RPL18 RPL29 RPL30 RPL34 RPL8 RPLP0 RPLP1 RPN1 RPN2 RPS11 RPS16 RPS3 RPS6 RPS9 RPSA RRBP1 RREB1 RSRC1
S100A10 SAE1 SAPCD2 SBF2 SBNO1 SCARA3 SCARB1 SCD SCFD1 SECISBP2L SEL1L SELENOO SEMA3A SENP6 SETD5 SFTPA2 SGMS1 SH3PXD2A SH3PXD2B SHLD2 SIGMAR1 SIN3A SKIC3 SLC12A2 SLC20A1
SLC25A3 SLC30A5 SLC38A1 SLC7A11 SLIT3 SMARCC1 SMARCC2 SMC4 SNRPB SNX4 SNX5 SPG7 SPINT2 SPTBN1 SQSTM1 SRP72 SRPK1 SRRM1 SRSF3 SSR2 ST6GAL2 STAG2 STK39 STX12 SUMF2
SUZ12 SYCP2 SYNE2 SYNJ2 SYT1 TANGO6 TAOK2 TCERG1 TGFBR3 TGOLN2 THADA TKT TM4SF1 TM7SF3 TM9SF2 TM9SF3 TMCC1 TMED4 TMEM131 TMOD3 TMPO TMSB10 TNFAIP8 TOMM20 TOR1AIP1
TPT1 TPX2 TRAM1 TRAP1 TRIM16 TRIM24 TRIM44 TRIM9 TTC19 TTC3 TTC33 TUBB TUBGCP5 TXNRD1 UBB UBE2R2 UBE2Z UBR2 UGDH UGGT2 UQCRFS1 USP39 VAMP2 VCAN VKORC1L1
VOPP1 VPS35 VRK2 VTI1A WAC WDFY1 WDR26 WDR7 WNT7B WSB1 WWOX XPO5 XRCC4 XRCC5 XRN2 YLPM1 YWHAE ZEB1 ZER1 ZFAND5 ZNF148 ZNF236 ZNF280D ZNF678 ZSWIM6

Down-regulated or lower (500):
AAGAB, ABCC3, ABCC4, ABCD3, ABL1, ABL2, ABTB2, ABTB3, ACBD6, ACTN1, ADGRE5, ADNP, AFAP1, AGAP1, AGFG1, AGO2, AGO3, AHCYL1, AHI1, AK1, AK3, ALDH2, AMBRA1, ANAPC5, ANKIB1,
ANKRD33B, ANXA1, ANXA11, ANXA4, AP2A2, APP, ARFGEF2, ARHGAP11B, ARHGAP12, ARHGAP24, ARHGAP26, ARHGAP5, ARHGEF2, ARHGEF28, ARHGEF3, ARID1B, ARID2, ARIH1, ARL15, ARL8B, ARMC9, ASAP1, ASCC2, ATAD2, ATOSA,
ATP1B1, ATP2A2, ATRN, ATXN1, ATXN3, AVL9, B4GALT1, B4GALT5, BABAM2, BASP1, BCAS3, BCL2L1, BCL9L, BHLHE40, BICDL1, BLM, BMERB1, BRD10, BTG1, C5, CA12, CAB39, CACNA1D, CADM2, CAMK1D,
CAMKMT, CASTOR2, CATSPERB, CAV2, CCDC12, CCDC6, CCDC91, CCM2, CD151, CD44, CDC123, CDC42SE2, CDK13, CDKL1, CDR2, CEMIP2, CENPB, CEP55, CHD9, CLASP1, CLIP2, CLMN, CMIP, CNKSR3, CNOT6,
CNTN1, COPA, CP, CRIM1, CSGALNACT1, CSNK1A1, CSTPP1, CTDSPL, CTDSPL2, CTNNB1, CUX1, CYB5B, CYP20A1, CYP24A1, CYSTM1, DAPK1, DBF4B, DENND4C, DENND5B, DGLUCY, DIP2B, DMXL2, DNAAF9, DNAJC1, DNM2,
DNMT3A, DOCK4, DOCK5, DPYSL2, DUSP4, EDF1, EEA1, EEF1D, EEIG1, EFCAB14, EFNA5, EGFR, EIF3A, EIF4G3, ELL2, ELMO1, EML4, ENAH, EPB41L1, ERC2, ERI3, ETV6, EVA1C, EXT1, FAM107B,
FAM120B, FAM234A, FANCL, FBXL20, FBXO34, FBXW8, FCGBP, FGA, FGD6, FHIT, FMNL2, FN1, FNDC3A, FOSL1, FOXP1, FSD1L, FTO, GABPB1, GALNT11, GART, GCNT2, GEMIN5, GGNBP2, GIGYF2, GIPC1,
GLIS3, GMDS, GNB5, GNE, GOLGA4, GOLGA8B, GOLM1, GOLM2, GOLPH3, GORASP2, GOSR1, GPATCH8, GPCPD1, GPHN, GPRC5A, GTF3C2, GULP1, HADHA, HDAC8, HGD, HIF1A, HNRNPC, HNRNPF, HOMER2, HPGD,
HSPA9, ICE2, IGF1R, IGF2BP3, IGF2R, IGFBP3, IGFBP4, IL15, IL18, IL1R1, INO80, IQCJ-SCHIP1, IREB2, ITGA3, ITSN2, JMJD1C, KANK2, KCMF1, KCNK1, KDM5B, KDM6A, KHDC4, KIAA0232, KIF18A, KIFC3,
KLF5, KLHDC4, KRT7, KYAT1, KYNU, LAMA5, LDLRAD4, LINGO2, LIPH, LOC112694756, LPGAT1, LPP, LRBA, LRCH1, LRMDA, LRP1B, LSG1, LTBR, MAML3, MAP2K5, MAP3K14, MARK3, MBD5, MCFD2, METTL8,
MINDY2, MITF, MKLN1, MLPH, MRE11, MRPL33, MSRB3, MTA3, MTFR1, MTUS1, MUC5B, MYO18A, MYO19, MYO1D, MYO1E, MYO9B, NAA25, NCEH1, NCOA3, NCOA7, NCOR2, NEDD4, NEO1, NFAT5, NFE2L2,
NOL11, NPAS2, NR4A2, NR6A1, NRG1, NRP1, NSMCE2, NTN4, NUDT19, NUP88, OGA, OLA1, OPA3, OPHN1, OSMR, OTUD7B, P3H4, P4HA1, PAFAH1B1, PAQR5, PARD3B, PATJ, PCED1B, PCYOX1, PDE10A,
PDE4B, PDE4D, PDE7B, PDIA3, PDLIM5, PDXDC1, PFKP, PHF21A, PHF3, PHLPP2, PIAS1, PICALM, PIGL, PIP5K1A, PKM, PLOD2, PLXNA2, POLR1A, PON2, POU2F1, PPDPF, PPIP5K2, PPP1R21, PPP4R1, PPP4R3A,
PPP6R2, PPP6R3, PRAG1, PRDM10, PRKAA1, PRKCA, PRKX, PRPF8, PSME4, PTBP3, PTGR1, PTK2, PTMS, PTP4A1, PTPN13, PTPRM, PTRH2, QRICH1, QSER1, R3HDM1, R3HDM2, RAB1A, RAB3GAP2, RAD51B, RALGAPA2,
RAPH1, RARRES1, RBL2, RBM6, RBMS1, RDX, RFX7, RHOA, RHPN2, RNASE3, RNF115, RNF145, RNF149, RNF19A, RNF217, RNF220, RNF34, RNFT2, RPL37A, RPS27L, RPS6KB1, RPS8, RTN3, RTN4, RUSC2,
S100A6, SARAF, SBNO2, SCMH1, SCN8A, SCN9A, SCRN1, SEC23IP, SEMA3C, SEMA4B, SERPINE1, SETD2, SFPQ, SHANK2, SLC23A1, SLC25A12, SLC2A13, SLC35G2, SLC38A9, SLC39A11, SLC39A14, SLC6A6, SLC7A1, SLMAP, SMAD3,
SMOX, SND1, SNX6, SOCS6, SOS1, SOS2, SP100, SPATS2, SPIRE1, SPOP, SPPL2A, SPRED2, SRBD1, SRP68, SSH2, SSR3, STAT3, STK24, STOX2, STX5, STX8, SVIL, SYNRG, SYT17, TACC1,
TACC2, TAF15, TANC2, TANK, TBC1D5, TBC1D8, TBCK, TBK1, TCF12, TCF7L2, TESC, TFAP2A, TFG, TFPI, TGFB1, TGM2, THSD4, THSD7A, TIMM50, TLE1, TLK1, TLK2, TM9SF4, TMC5, TMEM245,
TMTC2, TNFRSF10B, TNFRSF21, TNPO1, TNRC18, TNRC6A, TNRC6B, TOB2, TP63, TRA2A, TRIO, TRPC1, TRPC4AP, TSG101, TTC28, TTC7A, UBAP2, UBE2H, UEVLD, UNC13B, UNKL, USP3, USP32, USP36, USP4,
USP7, VPS13B, VPS13C, VWA8, WDFY2, WDR20, WTAP, WWTR1, XPO7, XXYLT1, YAF2, YIPF4, YY1, ZBTB20, ZCCHC7, ZDHHC17, ZFAND3, ZFAND6, ZFX, ZKSCAN1, ZMYM2, ZNF292, ZNF609, ZNF770, ZNRF3
